Organism: Homo sapiens
Source: Harmonizome dataset LINCS L1000 CMAP CRISPR Knockout Consensus Signatures
Set type: gene perturbation
Association: gene-gene associations by differential expression of gene A following perturbation of gene B
Measurement: gene expression by L1000 assay

Increased expression (249):
HSPA1A, MT1E, CXCL9, PEG10, PLAAT3, GNG11, MT1F, TCEAL9, CXCL13, MT1X, SUPV3L1, COMP, SLC38A1, ZNF91, NFKBIE, PDGFRL, ARHGAP29, RAP1GAP2, MT1H, PLXNC1, ATF3, ASNS, CCP110, YTHDF1, IL6R,
PRKAR2B, KCNJ16, HMOX1, CFB, PDE4DIP, MT1G, CRIP1, PCNA, GPNMB, BEX3, COL11A1, PRKCZ, PLXNB2, AKAP12, BIRC3, BEX4, CDKN1A, CHAC1, SLC2A6, MT1HL1, FIS1, ENO3, MICAL2, STK10, CXCL11,
ATG101, SCG5, ENPP1, LRRC15, SGCE, NUPR1, SERPINE2, TSPO, TUBA4A, PXDC1, DNAJC12, TRIB3, MT2A, CDR2L, PPIF, KLHL21, CRYAB, TNFAIP6, MAGEA3, SFRP4, THBS2, GPX1, VPS37B, GPRC5B, COL10A1,
CCL19, SMURF2, KLHL41, RGS1, CCNA2, IFRD1, GLS, KLHL24, PPP1R13B, SLC20A1, SNAP25, GMPR, HMGCS1, CXCL10, HOXC10, AKAP8L, RRAGD, PIK3CD, SMAD7, COQ8A, PPP1R16B, MXRA7, ASPN, CLCN4, ARHGAP22,
AZGP1, MAPKBP1, TNIP1, ARMCX1, NNMT, ADIRF, DGKZ, BASP1, UCHL1, FAM171A1, TSPYL5, KRT14, TNFAIP2, VCAM1, TFPI2, ATP6V0B, TIMP1, BIN1, ARFGAP3, PLEKHM1, SST, UROD, RRAGC, PKM, CASP10,
SH3TC1, VAMP1, DDIT4, TNNT1, CAVIN1, IL7R, MCUR1, KRAS, GOLGA8A, PDLIM2, NIBAN1, COL16A1, SYNE1, ARHGEF7, TTLL7, ACVR1, ST18, HSPA6, DRAP1, MLF1, TUFM, PRKCI, NEAT1, LGALS1, LGALS2,
ZBTB20, ADRB2, SLCO3A1, ADRM1, NUAK1, PLXND1, TIMM17B, CD7, ANK2, NDE1, IRF7, TNFRSF14, TSPAN4, FXR1, PPP1R15A, NOP56, WT1, HLA-DQA1, GUCY1A1, KLK5, GARS1, CSF2RB, CTNS, MB, SLC7A5,
PIM2, PGLS, CAPN3, RABAC1, XPNPEP1, CD37, RTN2, TM4SF1, RNF19B, CSRP1, GABARAPL1, ACTA1, ZSCAN18, IL32, SLC31A2, LTB, TIMM22, HOXD1, TBC1D4, LDB3, G0S2, HGS, NPIPB3, ARHGEF2, SSPN,
ARPC1B, DPYSL2, NR4A1, PLK2, GBA1LP, IFI27, DDRGK1, IFI6, KIAA0930, H1-2, TRIP6, CTSD, RGS16, INHBA, MAMLD1, CTSK, PDE1A, AKR1B1, DDX42, ATP13A2, PCLO, TPD52, LSM5, POLR2E, ZEB2,
APOD, SLC16A6, CREB5, FADS3, TBC1D16, ADAMDEC1, RHOBTB1, DNAJC6, RIN2, ABCA2, POLR2I, SLC35A3, UPP1, TENM1, RALA, CILP, ISG15, HSPBAP1, DENND5A, NINJ2, SCAND1, RAB29, SKIC2, BANP

Decreased expression (249):
RAB25, SERPINA1, SCGB1A1, RGCC, TGM2, CEACAM6, CA12, S100A8, MOXD1, ALOX5AP, TACSTD2, S100A9, MSX1, ALDH1A2, TCN1, TBX2, NFATC3, SERPINB3, CAMK2N1, TMPRSS4, ADAM28, ADI1, AGR2, ACTG2, MPZL2,
EFEMP1, SERPINB4, PRDX2, DKK1, TFF1, HOPX, PLCB1, HACD3, PLPP3, GJA1, DHRS3, LCP1, DENND2D, CEACAM5, WNT5A, FXYD3, SPRR3, CA2, PLTP, CTSH, FGG, HPGD, POLE2, COL4A5, XPO7,
CANX, CD99, PSMD10, IVNS1ABP, SH3YL1, SELENOP, SLC6A14, SLC4A1, ZNF185, APLP2, SMC1A, GLUL, MMP12, LMO3, LTBP1, FOXF1, MAP2K6, CD14, RHOA, SFTPC, KRT13, SERPINA3, SPRR1B, FAM3C, FERMT1,
SELENBP1, PLAT, KLK11, PURA, TIMM9, KANK2, SRP72, LDB2, LY6D, TMEM100, CNTN1, ZFP36L2, ABCG2, SCD5, FBP1, VSIG4, GPATCH8, GPM6B, DLD, RPS5, LPP, KIF20A, FOXG1, RPS4Y1, MEX3D,
ACACA, STOM, GPM6A, ME2, AQP3, ZW10, IL20RA, FCGBP, CXCL14, CD1A, PRKCA, KRT15, IGFBP5, NID1, ANOS1, CRYBG1, HSD17B6, TRPS1, HOXB7, RAB23, NELL1, SLPI, SCAMP1, CDCA4, S100A2,
SATB2, RNASET2, MRTFB, VWA8, RBBP4, ICMT, IGFBP2, ADORA2B, GTF2I, LAMA4, F13A1, UFC1, ATP2B4, MARCO, MAP3K5, RNF14, KRT6A, TRIM29, KRT1, EYA2, HYOU1, HOMER2, S100A10, SFTPD, ITGB2,
LXN, SLC30A5, FGFBP1, ACKR3, CASP2, CD93, LGALS13, AHSP, TAF9B, MLPH, NEDD9, EHBP1, AOC1, HOXB6, MYOF, GSTA4, ESR1, CES1, CHP1, HS2ST1, SLC14A1, UBR5, ADA, CRABP2, SUB1,
EIF2S3, SRC, NDNF, ACP3, CDH1, C14orf132, CNN1, NEBL, FBLN1, CH25H, DSC2, PGC, DNMBP, CEACAM1, RHOBTB3, LEF1, RCAN1, ACP6, GSTM3, ACSL5, DPYD, GNAS, SLC25A37, MYH10, COLEC12,
ATAD2, C4BPA, AKAP11, TMPRSS11D, S100P, CTSE, MKI67, MAN1A2, IRF6, ENTPD3, EXOC5, CCL14, ZC3HAV1, FRS2, RBBP7, IDH1, TPD52L1, TCF21, SSX2IP, ESD, PCP4, LMNB1, PARP4, IVL, HSD11B1,
ASAP1, GRHL2, RB1, FGB, MECOM, GREB1, NUP205, SNTB1, LRP4, GANAB, SLC2A5, TTC3, TSPAN13, HEY1, TNC, EMX2, NUDT11, SCEL, CAPRIN1, UBE2E1, PRAME, DLEU1, COL21A1, THOC7

Gene list: SDHC
succinate dehydrogenase complex, subunit C, integral membrane protein, 15kDa. This gene encodes one of four nuclear-encoded subunits that comprise succinate dehydrogenase, also known as mitochondrial complex II, a key enzyme complex of the tricarboxylic acid cycle and aerobic respiratory chains of mitochondria. The encoded protein is one of two integral membrane proteins that anchor other subunits of the complex, which form the catalytic core, to the inner mitochondrial membrane. There are several related pseudogenes for this gene on different chromosomes. Mutations in this gene have been associated with paragangliomas. Alternatively spliced transcript variants have been described. [provided by RefSeq, May 2013] (NCBI Entrez Gene Database, 6391)
Link: https://ncbi.nlm.nih.gov/gene/6391
